Organism: Rattus norvegicus
Source: Enrichr library DrugMatrix
Set type: genes differentially expressed in rat or human cells and tissues after a compound
Resource: https://ntp.niehs.nih.gov/drugmatrix/

Up-regulated or higher (303):
Tmem150a, Nedd4l, Mpc1, Ang, Pabir1, Upb1, Rbbp7, Uqcrh, Cept1, Selenoh, Fetub, As3mt, Pcbp1, Hadh, Akap4, Cisd1, Adi1, Rpl6, Tspan31, Tmem183a, Bcas2, Gck, Nudt4, Asgr1, Rpl23,
Selenbp1, Akr7a3, Rpl35a, Cdc50a, St8sia3, Uso1, Fads1, Plpp2, Cd3d, Rpl18, Bag1, Dstn, Ebp, Hp, Lage3, Serpina3m, Aadac, Uqcrc2, Plau, Ndufs2, Serpina3n, Slc22a18, Abhd2, Prelid1, Akr1d1,
Trir, Gjb1, Psmd3, Ppcs, Vps29, Atp5mf, Lrpap1, LOC120101643, Tfrc, Zc3h15-ps3, Vdac3, Serpina3c, Ninj1, Id2, Rarres2, C4bpb, Irf2bpl, Rad23b, Rpl10a, C1qc, UGT1A6, Perp, Vps51, Pigu, Ppp2cb,
C2, Rps6, Fads2, Pxmp2, RGD1563521, Cxxc5, Alb, Atp5mc3, Fut8, Dus1l, Zfand6, Ndufb5, P4hb, Adora3, Ldhal1, Gars1, Ndfip1, Tsku, Os9, Rpl39, Rpsa, Hao2, Lyplal1, Syvn1, Hmga2,
Baat, Gk, Akr1c14, Cpt1a, Retreg1, Rps8, Kmo, Taldo1, Rnd2, Stard10, Phb2, Glod5, Acadm, Selenop, Atp5f1c, Serpind1, Tardbp, Sorbs1, Churc1, Rab5if, Dnaja2, Apoe, Prdx1, Rnase4, Rps15,
Ccl22, Pigr, Gc, Cox18, Dgat2, C3, Tmem9b, Sc5d, Gckr, Ftcd, Ppp2ca, Tmem11, Pgk1, Ahcy, Etfb, Rpl12, Rpl29, Mrps5, Sult1a1, Dapk1, Psmb4, Nubp1, Cox5a, C10h5orf15, Tacr1,
Scp2, Csrp1, Tubb4b, Atp5f1a, Sdhd, C5l1, Atp6ap2, Rrbp1, Mtarc1, Tgoln2, Immt, Klf15, Hnrnpk, Pnp, Ssr2, Mag, Acss2, Avpr1a, Arf4, Ndufb7, Fgb, Park7, Psmb10, Paics, Ldha,
Fabp1, Hspa8, Cyb5a, Cdo1, Smad5, Ybx1, Slc10a1, Emc3, Rps20, Insig2, Kti12, Hmgn1, Rdh7, Plbd2, Ywhah, Pxmp4, Mrps35, Farsb, Dcxr, Glul, A2m, Pold4, Pah, Ghdc, Tmem205,
RGD1565157, Lamtor4, Mrps18b, Agt, Cpb2, Gclc, Nqo1, Vkorc1, Kdelr1, Nlgn2, Cfi, Serpina11, Esd, Pon1, Cops9, Rps17, Tmed2, Slc2a9, Gstm1, Gsta3, Spp2, Shfl, Cavin3, Icam1, Gabarap, Tcp1,
Ppdpf, Pet100, Vegfa, Ibsp, Popdc2, Cfl1, Eif5, Txn1, Itih4, Arl8b, Asgr2, Fth1, Ei24, Gnpnat1, Rpl10, Tars1, Tceal8, Raly, Sert1, Manf, Ugdh, Apoa1, Pkdcc, Rida, Rps3a,
Dio1, Lgals8, Sqor, Stard7, Chst10, Gusb, Ncl-ps1, Cdv3l1, Srd5a1, Msrb1, Nsdhl, Kcna2, Aadat, Pklr, Pc, Nipsnap3a, Cmbl, Sdf4, Ugp2, Creld2, Marchf6, Cyp1a2, Polg2, Msmo1, Uba2,
Aox1, Reep6, Hspa5, Osgin1, Lipc, Apoa5, Gstp1, Clta, Shmt2, Rpl32, Cyp51, Ephx1, Vmp1, Pon2, Sult2a1, Mtss1, Cxcl12, Rps11, Son, Chpt1, Stat3, Gch1, Fam111a, Cfap20, Cth,
Pecr, Tm4sf4

Down-regulated or lower (297):
Psmb7, Sult1e1, Nme1, Aif1, Dnase1l3, Gsta2, LOC498277, Cdc42, Dhrs1, Serp1, Atp5pb, Cyp2a2, Cd302, Khk, Prkd3, Naxe, Hprt1, Urod, Adipor2, Babam2, Sds, Xirp1, Mst1, Clpx, Sar1b,
Slc2a2, SULT1C1, Adh4, Itih3, Plrg1, Psmd11, Coa5, Atp5po, Haao, Tmem223, Tle5, Bsg, Tob2, RGD1561181, Atp13a1, Slc40a1, Cdh1, Tmbim6, Ccl6, Retsat, Washc3, Stat2, Cbr4, Acyp1, Pex19,
RT1-Da, Gtf2b, Fcgrt, Enpep, S100a16, Slc25a20, Itpa, C4bpa, LOC100912041, C18h18orf32, Adtrp, Slc27a2, Cyp2e1, Cp, Hacd2, Alad, Acox2, Map2k5, Arf5, Pgrmc1, Slc25a25, Dlc1, Tat, Cyp3a23-3a1, Serping1,
Ubqln1, Adra2b, Erp29, Gnmt, Nedd8, Eci3, Uox, Gpbp1, Rbp1, Nfib, Psmb3, Tollip, Psma6, Aph1a, Cideb, Cox14, Clec4f, Acaa1b, Nudt16l1, Rps10, Kynu, Stac3, Ndufb8, Ndufb11, Sub1,
Ddc, Psme1, Use1, Lrp1, Tmem176a, Adamts1, Psma5, Xpo7, Pck1, Bola1, Mcee, Eef1b2, Dpys, Papss2, Itm2c, Sdf2l1, Ugt2b15, Fabp7, Ivd, Fbxo9, Ostf1, Cmc1, Sod1, Pdia3, Mtarc2,
Ube2r2, Prodh2, Anp32a, Pttg1ip, C9, Alas1, Cyp3a18, HSD3B, CES5, Pgam1, Wbp2, Crem, Cib2, Abcb6, S100b, Pdia4, Psmg1, Cmpk1, Acads, Ctss, Fh, G0s2, Egfr, Orm1, Hmgcs1,
Rab11a, Usp2, Rnls, Rnh1, Arl1, Tbca, Ubl4a, Cyp2c11, Cd63, Acaa2, Dao, Thada, Bckdhb, Hsd17b6, Fam98a, Acadvl, Npm1, Hrg, Cope, Ip6k1, Hsd3b7, Kansl1l, Sparcl1, Ndufs7, Atp5mc2,
Trap1, Calm3, Rnf10, Tmem50a, Herpud1, Snrpel1, Rab38, Nedd4, Adh1c, Lamtor2, Abcc6, Tmem218, Fmo1, Ces1c, Zfp36l1, Canx, Slc7a9, Swi5, Rbm8a, Lias, Ephx2, Depp1, Myd88, Acadl, Unc50,
Tor1aip1, Vtn, Bri3, Nme3, Mat1a, Lmbrd1, Sdc2, Polr2g, Ppp1r3c, Pip4p1, Tmed7, Acp2, Rbm25l1, Tram1, Ammecr1l, Desi2, Naxd, Bkgd, Fcna, Pnpt1, Mbl1, Psma4, Tmed9, Isca2, Sult1b1,
Erlin1, Mrpl17, Prph, Cyp2c6, Hacl1, Ppp2r1b, Grpel1, Ces1e, Copb2, Urah, Pi4kb, Dab2ip, LOC100125365, Nipsnap1, Baz1b, Bet1, Hspb3, Cyp2c22, Fbxw5, Klkb1, Hpn, Ptgr1, Rheb, Txnip, G6pc1,
Prdx4, Srsf5, Creg1, Eif2s1, Sec11a, Pemt, Clic2, Fasn, Rcbtb2, Ube2b, Aldh3a2, Tmem14c, Amacr, Gys2, Gda, Btbd2, Acy1, Usp3, Nr1h4, Mrpl28, Acly, Echs1, Alas2, Pfdn5, Srrm2,
Apoc1, Nfe2l2, Plpp3, Ap2m1, Xylb, Enpp2, Hsd17b2, Sparc, RGD1564906, Nherf1, Hspe1, Tst, Apcs, Hnrnpm, Acsl1, Ppa1, Tpt1, Comt, Ca3, Lsr, Gucy1b2, Slc22a7

Gene set: Lead(IV) Acetate-200 mg/kg in Saline-Rat-Liver-0.25d
